BRD-K24118943
Homo sapiens, Harmonizome dataset LINCS L1000 CMAP Chemical Perturbation Consensus Signatures

Set type: small molecule perturbation
Association: gene-small molecule associations by differential expression of gene following small molecule perturbation
Measurement: gene expression by L1000 assay

Increased expression (49):
NFKB2 CDK6 TARBP1 ACAT2 TADA2A BCL6 TNFRSF21 EGFR GAPDH ADCY3 FAM169A MPC2 NFKBIB HLA-DMA HCLS1 CHST2 THADA NR1H3 NFKBIE TNS3 ZNF835 GLI2 SLC23A2 HERC3 ODAM
GADD45B UQCRC1 TNIP1 NRIP1 SPOCK2 ELN TAFAZZIN RYR1 CDC20 JAM2 ACKR1 DENND4A SERPINB6 SPRY1 SERPINB9 GORASP1 DCUN1D4 PDXK ST6GAL1 U2AF1 SYCP2 TBC1D8 FGFR3 SIK1

Decreased expression (66):
- TIMM22 (translocase of inner mitochondrial membrane 22)
- PNMT (phenylethanolamine N-methyltransferase)
- PARM1 (prostate androgen-regulated mucin-like protein 1)
- CPNE7 (copine 7)
- CHP1 (calcineurin like EF-hand protein 1)
- CASK (calcium/calmodulin dependent serine protein kinase)
- CDHR1 (cadherin related family member 1)
- APPBP2 (amyloid beta precursor protein binding protein 2)
- ENAH (ENAH actin regulator)
- PROS1 (protein S)
- SYN3 (synapsin III)
- ABCC8 (ATP binding cassette subfamily C member 8)
- RFX5 (regulatory factor X5)
- AXIN1 (axin 1)
- COG7 (component of oligomeric golgi complex 7)
- HHAT (hedgehog acyltransferase)
- P4HA2 (prolyl 4-hydroxylase subunit alpha 2)
- PRRG4 (proline rich and Gla domain 4)
- RIMS2 (regulating synaptic membrane exocytosis 2)
- PRLH (prolactin releasing hormone)
- EGR1 (early growth response 1)
- ASB8 (ankyrin repeat and SOCS box containing 8)
- ADARB2 (adenosine deaminase RNA specific B2 (inactive))
- PTPRT (protein tyrosine phosphatase receptor type T)
- ZNF669 (zinc finger protein 669)
- BCL2 (BCL2 apoptosis regulator)
- ENTPD3 (ectonucleoside triphosphate diphosphohydrolase 3)
- CHRM5 (cholinergic receptor muscarinic 5)
- ARHGDIG (Rho GDP dissociation inhibitor gamma)
- H2BC15 (H2B clustered histone 15)
- TEX11 (testis expressed 11)
- GDF11 (growth differentiation factor 11)
- OASL (2'-5'-oligoadenylate synthetase like)
- CTNNA3 (catenin alpha 3)
- CISD1 (CDGSH iron sulfur domain 1)
- TIMM50 (translocase of inner mitochondrial membrane 50)
- WASHC4 (WASH complex subunit 4)
- SEZ6L (seizure related 6 homolog like)
- KCNJ9 (potassium inwardly rectifying channel subfamily J member 9)
- SNU13 (small nuclear ribonucleoprotein 13)
- PAK3 (p21 (RAC1) activated kinase 3)
- ZNF268 (zinc finger protein 268)
- MT1X (metallothionein 1X)
- KIAA0319 (KIAA0319)
- MR1 (major histocompatibility complex, class I-related)
- OGFOD1 (2-oxoglutarate and iron dependent oxygenase domain containing 1)
- PRMT8 (protein arginine methyltransferase 8)
- TBC1D30 (TBC1 domain family member 30)
- CCL15 (C-C motif chemokine ligand 15)
- LUZP2 (leucine zipper protein 2)
- GJD2 (gap junction protein delta 2)
- LMO3 (LIM domain only 3)
- SYT1 (synaptotagmin 1)
- AKAP6 (A-kinase anchoring protein 6)
- C3AR1 (complement C3a receptor 1)
- SGCD (sarcoglycan delta)
- DYNC2LI1 (dynein cytoplasmic 2 light intermediate chain 1)
- AGMAT (agmatinase (putative))
- PRSS21 (serine protease 21)
- CACNG3 (calcium voltage-gated channel auxiliary subunit gamma 3)
- SLC66A1 (solute carrier family 66 member 1)
- CDKL1 (cyclin dependent kinase like 1)
- RAB17 (RAB17, member RAS oncogene family)
- TWIST1 (twist family bHLH transcription factor 1)
- PGAP1 (post-GPI attachment to proteins inositol deacylase 1)
- GABRR2 (gamma-aminobutyric acid type A receptor subunit rho2)
